nifedipine-1856
Homo sapiens, Harmonizome dataset CMAP Signatures of Differentially Expressed Genes for Small Molecules

Set type: small molecule perturbation
Association: gene-small molecule associations by differential expression of gene following small molecule perturbation
Measurement: gene expression by microarray

Increased expression (100):
A4GNT ABCA2 ACTN1 AGPAT2 AMT APOE ATG3 ATP13A2 ATP9B BAZ1B BPI BSDC1 CC2D1A CCDC57 CDYL CEACAM5 CHD4 CIDEC COPS7B COX4I1 CRABP2 CRYL1 CSF2RA CTNND1 CXCL10
CYP3A4 DEAF1 DHRS12 DNAJA4 DRC8 EFCAB11 ELAC1 EML3 ERN2 FAM50B FBXO41 FN1 FRS3 GAREM1 GIT2 HDAC7 HEMK1 HMGN5 HSPA4 HSPA6 IDH3G IL4 ING4 KATNB1 KCNMB3
KIAA0894 KRIT1 LAMP1 MAGED2 MAP2K3 MAP3K7CL METTL5 MIS18BP1 MST1 MTHFSD NDE1 NFX1 NR2F6 NR6A1 OSBPL2 OXLD1 PACS2 PAFAH2 PCDHGB5 PDXK PECR PHF20 PKD1 PRMT2IP PSG4
PTPA RGS19 RPL10 RPL35A RUNX1 S100A11 SBNO2 SH3BP2 SLC11A2 SLC25A44 SRR SUGP1 TBC1D13 TCP11L1 TRA TRIM5 TSC22D2 TSC22D4 TSPYL2 TTC38 VARS1 WDTC1 ZNF324 ZNF74 ZNHIT2

Decreased expression (99):
ENAH, TMEM115, IFNAR1, TNRC6B, ZNF197, CCNJ, PRKAR2B, HOMER1, C5AR1, PLA2G12A, TTBK2, ACYP2, ZNF675, PDGFD, ECI2, CD101, GPHN, ZNF215, ODF2, CORO7, OR7E47P, RHOB, CDIP1, PLTP, FAN1,
BMI1, TSC22D1, GLTP, DYNC1LI1, GPATCH2, MECR, PJA1, C3, ZFYVE21, DHRS9, HERC3, SPAG1, MOCS2, MAPK12, RTL8C, TMEM209, BPGM, ABHD18, CHAC1, ZBTB44, ZFP36, OCEL1, FAAP100, SRGAP2, TBC1D31,
LYPLA2P1, B4GALT2, RPS6KA4, KAT2A, RNPEPL1, MBTPS2, ZNF232, HCAR3, GIPC1, PLGRKT, ZBED8, CHMP6, AGO4, STX17, ARHGEF10L, NAA80, SMYD3, ZBTB10, DENND1A, NABP2, GSTM2, DKK2, EPS8, C21orf91, TESK1,
SLC16A10, SLC2A9, GTF3C4, ZNF787, ACVR2B, ARMCX5, KCNK5, PRKX, SPAG7, CD1D, GPR63, CENPB, STXBP1, GNL1, PTGS2, SURF2, MICALL2, DEF8, SOAT1, MDM4, APEX2, HILPDA, ACVR2A, MED9
